Gene set: Teijin Compound 1
Species: Homo sapiens
Database: Enrichr library Proteomics Drug Atlas 2023
Set type: proteins whose abundance changes after treatment with a compound
Resource: https://www.nature.com/articles/s41587-022-01539-0

Up-regulated or higher (148):
SERPINE1 ZBTB25 SPINT2 GEMIN2 NUCKS1 ADGRE2 PAH IFNGR1 MYH13 PDP2 RNF19A ING5 KLF10 CCDC57 SUCO CERS4 HKDC1 CD81 TTC17 GHITM RNASET2 TNFAIP1 XIRP1 SLC35F6 VIM
TMEM41B MAP2K5 CLOCK RNF187 HAS3 NDUFS4 BCORL1 CYP2U1 IMMP2L ASB3 ABLIM2 CYP1A1 TRAK2 SH3BP5 LRRFIP1 MOSPD1 TUBAL3 MICOS10 RAB27B SDC1 TAX1BP1 APOB NFE2L3 HIF1A TMEM200A
DRC4 ENPP5 RNF166 CYBRD1 ATG10 TMEM59 PER2 UBE2J2 CEP68 DNAJC5 PAQR7 UPP1 KIAA1210 ELOVL6 MIS12 NDFIP1 DDTL SELENOK PTTG1IP TRIM9 DTX2 FN1 SLC6A9 TPGS2 LMTK2
COPZ1 TSPAN33 NCOA4 EVL SPRED2 TCOF1 GUSB ELK1 PLPP2 MMADHC ZBED2 NRP1 ARG2 B4GAT1 SLC6A6 NOTCH3 MPV17L2 PLA2G15 CREB3L2 TIMM10 DISP1 SLC39A11 SEMA4D TMEM128 KBTBD11
CLASP2 ZNF771 KCNN4 LRFN1 CD63 CYP51A1 THSD4 TLCD3A ST6GAL1 SNRPF DTD2 DYSF SAMD1 IFI30 NIBAN1 ITFG2 TSPAN3 RPL22L1 MSMO1 SCARB1 KMT2B IGSF8 ZNF219 SLC33A1 KMT2C
MYZAP EXPH5 SEMA3B HERC3 KDM6B HSPA13 SEZ6L2 SLC39A7 COMMD3 SGCE CTSA BHLHA15 SLC22A23 KDELR2 GPATCH3 FOSB NBR1 AAMDC CD274 UBE2A ZNF669 WIPI1 RRAS

Down-regulated or lower (146):
- ABCD1 (ATP binding cassette subfamily D member 1)
- ABHD18 (abhydrolase domain containing 18)
- ADAMTS7 (ADAM metallopeptidase with thrombospondin type 1 motif 7)
- AMACR (alpha-methylacyl-CoA racemase)
- ANGPTL4 (angiopoietin like 4)
- ANO8 (anoctamin 8)
- ARHGAP28 (Rho GTPase activating protein 28)
- ASAH1 (N-acylsphingosine amidohydrolase 1)
- ASAP3 (ArfGAP with SH3 domain, ankyrin repeat and PH domain 3)
- ASB7 (ankyrin repeat and SOCS box containing 7)
- ATG4D (autophagy related 4D cysteine peptidase)
- B2M (beta-2-microglobulin)
- BACH2 (BACH transcriptional regulator 2)
- BAZ2B (bromodomain adjacent to zinc finger domain 2B)
- BCAM (basal cell adhesion molecule (Lutheran blood group))
- BICRAL (BICRA like chromatin remodeling complex associated protein)
- BMP4 (bone morphogenetic protein 4)
- BPTF (bromodomain PHD finger transcription factor)
- CALB2 (calbindin 2)
- CASZ1 (castor zinc finger 1)
- CCND3 (cyclin D3)
- CHST15 (carbohydrate sulfotransferase 15)
- CIAO2B (cytosolic iron-sulfur assembly component 2B)
- CINP (cyclin dependent kinase 2 interacting protein)
- CLN5 (CLN5 lysosomal BMP synthase)
- COL13A1 (collagen type XIII alpha 1 chain)
- COMMD6 (COMM domain containing 6)
- CORO1A (coronin 1A)
- COX16 (cytochrome c oxidase assembly factor COX16)
- CROCC2 (ciliary rootlet coiled-coil, rootletin family member 2)
- CSTF2 (cleavage stimulation factor subunit 2)
- CTHRC1 (collagen triple helix repeat containing 1)
- DCAF10 (DDB1 and CUL4 associated factor 10)
- DCBLD1 (discoidin, CUB and LCCL domain containing 1)
- DERPC (DERPC proline and glycine rich nuclear protein)
- DESI2 (desumoylating isopeptidase 2)
- DHRS2 (dehydrogenase/reductase 2)
- DNAJB9 (DnaJ heat shock protein family (Hsp40) member B9)
- DOCK10 (dedicator of cytokinesis 10)
- DST (dystonin)
- EIF4EBP1 (eukaryotic translation initiation factor 4E binding protein 1)
- ENO1 (enolase 1)
- EPB41L1 (erythrocyte membrane protein band 4.1 like 1)
- EPB41L4B (erythrocyte membrane protein band 4.1 like 4B)
- EPN3 (epsin 3)
- ESYT2 (extended synaptotagmin 2)
- F13A1 (coagulation factor XIII A chain)
- FAM110C (family with sequence similarity 110 member C)
- FAM193B (family with sequence similarity 193 member B)
- FAM241B (family with sequence similarity 241 member B)
- FURIN (furin, paired basic amino acid cleaving enzyme)
- HINT2 (histidine triad nucleotide binding protein 2)
- HLA-E (major histocompatibility complex, class I, E)
- IGF1R (insulin like growth factor 1 receptor)
- IGFN1 (immunoglobulin like and fibronectin type III domain containing 1)
- ITGB3BP (integrin subunit beta 3 binding protein)
- KAT6B (lysine acetyltransferase 6B)
- KCTD17 (potassium channel tetramerization domain containing 17)
- KDM8 (lysine demethylase 8 (putative))
- KLHL29 (kelch like family member 29)
- KPTN (kaptin, actin binding protein)
- LEPROTL1 (leptin receptor overlapping transcript like 1)
- LGALS1 (galectin 1)
- LMX1B (LIM homeobox transcription factor 1 beta)
- LYRM1 (LYR motif containing 1)
- MADD (MAP kinase activating death domain)
- MBOAT1 (membrane bound glycerophospholipid O-acyltransferase 1)
- MCOLN1 (mucolipin TRP cation channel 1)
- MRPS14 (mitochondrial ribosomal protein S14)
- MRPS21 (mitochondrial ribosomal protein S21)
- MTFP1 (mitochondrial fission process 1)
- MXRA7 (matrix remodeling associated 7)
- MYH2 (myosin heavy chain 2)
- MYH3 (myosin heavy chain 3)
- NAAA (N-acylethanolamine acid amidase)
- NDEL1 (nudE neurodevelopment protein 1 like 1)
- NDUFC2 (NADH:ubiquinone oxidoreductase subunit C2)
- NEIL3 (nei like DNA glycosylase 3)
- NIPA2 (NIPA magnesium transporter 2)
- NOL12 (nucleolar protein 12)
- NUS1 (NUS1 dehydrodolichyl diphosphate synthase subunit)
- PABPC1 (poly(A) binding protein cytoplasmic 1)
- PCTP (phosphatidylcholine transfer protein)
- PDCD7 (programmed cell death 7)
- PHKG2 (phosphorylase kinase catalytic subunit gamma 2)
- PHPT1 (phosphohistidine phosphatase 1)
- PIP (prolactin induced protein)
- PLOD2 (procollagen-lysine,2-oxoglutarate 5-dioxygenase 2)
- PLPP6 (phospholipid phosphatase 6)
- PPP1CC (protein phosphatase 1 catalytic subunit gamma)
- PPT1 (palmitoyl-protein thioesterase 1)
- PPTC7 (protein phosphatase targeting COQ7)
- PSAP (prosaposin)
- PUS10 (pseudouridine synthase 10)
- PUSL1 (pseudouridine synthase like 1)
- RAC3 (Rac family small GTPase 3)
- RAD54L (RAD54 like)
- RBFA (ribosome binding factor A)
- RBMS1 (RNA binding motif single stranded interacting protein 1)
- REEP3 (receptor accessory protein 3)
- REEP4 (receptor accessory protein 4)
- RELL1 (RELT like 1)
- RNF5 (ring finger protein 5)
- RPLP1 (ribosomal protein lateral stalk subunit P1)
- RPUSD1 (RNA pseudouridine synthase domain containing 1)
- S100A2 (S100 calcium binding protein A2)
- SCLT1 (sodium channel and clathrin linker 1)
- SELENOW (selenoprotein W)
- SESTD1 (SEC14 and spectrin domain containing 1)
- SETD9 (SET domain containing 9)
- SFI1 (SFI1 centrin binding protein)
- SLC26A11 (solute carrier family 26 member 11)
- SLC2A3 (solute carrier family 2 member 3)
- SMC1B (structural maintenance of chromosomes 1B)
- SMPD1 (sphingomyelin phosphodiesterase 1)
- SRRD (SRR1 domain containing)
- STARD4 (StAR related lipid transfer domain containing 4)
- STMN2 (stathmin 2)
- SUMO3 (small ubiquitin like modifier 3)
- SYN1 (synapsin I)
- SYNPO (synaptopodin)
- TAF10 (TATA-box binding protein associated factor 10)
- TEN1 (TEN1 subunit of CST complex)
- TIMCC (TIM double twin CX3C motif chaperone)
- TMEM64 (transmembrane protein 64)
- TOR4A (torsin family 4 member A)
- TPM1 (tropomyosin 1)
- TPM4 (tropomyosin 4)
- TRIAP1 (TP53 regulated inhibitor of apoptosis 1)
- TRIM68 (tripartite motif containing 68)
- VPS54 (VPS54 subunit of GARP complex)
- WHAMM (WASP homolog associated with actin, golgi membranes and microtubules)
- XBP1 (X-box binding protein 1)
- XTBD1 (XRN2 binding domain containing 1)
- ZBTB46 (zinc finger and BTB domain containing 46)
- ZDHHC23 (zDHHC palmitoyltransferase 23)
- ZFAND6 (zinc finger AN1-type containing 6)
- ZNF142 (zinc finger protein 142)
- ZNF2 (zinc finger protein 2)
- ZNF264 (zinc finger protein 264)
- ZNF274 (zinc finger protein 274)
- ZNF417 (zinc finger protein 417)
- ZNF428 (zinc finger protein 428)
- ZNF490 (zinc finger protein 490)
- ZNRD2 (zinc ribbon domain containing 2)
- ZWINT (ZW10 interacting kinetochore protein)
